7-Hydroxycoumarin Colistin-Induced Hdac1 Nrf2 GSE150518 2
Mus musculus, Enrichr library RNAseq Automatic GEO Signatures Mouse

Study: GSE150518
Set type: genes differentially expressed between conditions of a GEO RNA-seq study

Up-regulated or higher (250):
GM43738, Gla, Rpn1, Sphk2, Zfp746, Serpina3n, Itih3, Tmem176a, Fdps, P2rx4, Gnat1, Pdia3, Cd14, St3gal1, Ccl6, Pbxip1, Jak3, Saa2, Wfdc21, Nrg4, Sqle, Ddost, Cfb, Creld1, Crp,
Isyna1, Bid, Il4ra, S100a9, Tap2, Nupr1, Eid1, Itih4, Pdia4, Manf, Prelid2, Cd302, Icam1, Lysmd4, Cstb, Dnajb11, Apon, Ldhd, Lyz2, Slc48a1, As3mt, C3, Ifitm2, Sdf2l1, Mvk,
Nsdhl, Lrfn3, Cdk4, Slc35b1, Ppp3cc, Psat1, Acp2, Rps19-ps6, Rit1, Sult3a2, Il18bp, E030018B13Rik, Gabarap, Lss, C4bp, Tapbpl, Tceal9, Chid1, Tonsl, Cnpy2, Tmem176b, Mt2, Hacd3, Catsper2, Tnfsf12,
Ctbs, Gm379, St6gal1, Mast1, Gpnmb, Fgl1, AI987944, Dntt, Serping1, Lbp, Ppib, Prg4, Cox6a2, Eif1a, Cyp51, Pdlim1, Marco, Saa3, Cacnb1, Zkscan3, Tshz2, Fndc3b, Hsp90b1, Ppp1r11, Pdia6,
Tnfrsf1a, Fam114a1, Tbrg1, Nfkb2, Gsdmd, Msrb3, Litaf, Hmox1, Ikbkg, Ang, Krt18, Ubxn4, Fgb, Dap, Orm1, Nnmt, Fermt1, Fth1, Fas, Plscr1, Erp29, Rras, Cp, Mpv17, Hmgcs1,
Clec4n, Tyw2, Cybb, Plxnb1, Stt3b, Slpi, Pir, Sqstm1, Slc30a5, Nfkbib, Aldh1l2, Plin3, Srxn1, Fuom, Kdelr2, CH25-588N10.2, Eif6, Rhbdf2, Spidr, Bco1, Prkcsh, Slc11a2, Myo7b, Kctd17, Apcs,
Orm3, Tmco6, Mustn1, Tlr2, Nol3, Calr, Pzp2, Ccl9, Nos1ap, RP23-41B18.5, Ermp1, Mvp, F11, Abracl, Mettl1, Fam234b, Ugt1a6a, Bola2, Dnajc12, Lrg1, Naip2, Rdh11, Hhipl2, Steap4, Tmem97,
Lcn2, Gjc3, Tmem125, Slc35f5, Ap3d1, Zmym6, Bex2, Zbtb9, Pycr1, Spatc1, Atf7ip, Myom3, Tnfaip3, Cpb2, Noazfp, Zscan22, Fgf21, Sdsl, Or10j5, Dynll1, Atf4, Tgm2, Orm2, Mroh1, Fyb2,
Txnrd1, Gm7694, Pole4, Cpne8, Dhcr7, Eif4ebp1, Relb, Tpm1, Msmo1, Slc37a1, Tmem87b, Pck2, Vnn3, Pmvk, Gdf15, Ubb-ps, Impact, Aldh3b1, Serpina10, Hpx, Ikbke, Slc3a2, Ece2, Sod2, Hp,
Morc4, Pgd, Grn, Saa1, Map1lc3b, Fam187b, 2200002D01Rik, Serpina3e-ps, BC021614, Il1rn, Tnip1, Mtmr4, Gas6, Gskip, Megf8, Slc26a6, Irak3, Copz2, Mt1, Cntnap1, Arpc1b, Pdia5, Fam222a, Grina, Gm29427

Down-regulated or lower (250):
Ethe1, Sdha, Dera, Mme, Nat8f1, Tprkb, Dock8, Paics, Slc16a2, Syde2, Isoc1, Lactb2, Nfic, Syt3, Slc44a3, Rgn, Rab43, Ociad2, Ces3a, Cimap1b, Atp1b1, Kat2b, Stim2, Alad, Inmt,
Ak2, Cyb5r3, Acss3, Gm4952, Mdh1, Ndufc2, Hibadh, Rmdn2, Elovl2, Uqcrc1, Fbxl20, Cyp2c29, D630039A03Rik, Ca1, Smarcd2, Ephx2, Bkgd, Aldh4a1, Mpp1, Atp5f1c, Coq8a, Gpd1l, BC029214, Pdp2, Ugt2a3,
Spc25, Kynu, Ca8, Sigmar1, Gstk1, Abcd3, Cox5a, Ehhadh, Samm50, Myo6, Lonp2, Rnf186, Cyp1a2, Fam149a, Elovl5, Slc22a23, Ier2, Hectd2, Pygl, Pdxk, Fdx1, Gm13194, Fastkd1, H2-Q1, Ces3b,
Gpd1, Shpk, Akr1c6, Dgkz, Clec2h, Cyp2d10, Tatdn2, Cyp3a59, Cyp3a11, Cyc1, Cfhr2, C9, Rgs16, Lactb, Acy3, Slco1b2, Lipg, Tymp, Ndufv3, Dctpp1, Lrp4, Tent4a, H2-Ab1, Aco1, Ttc39c,
Nudt7, Pdk1, Cyp2c37, Itch, Cyp2d9, Abca2, Ces2a, Ces2e, Bbox1, Ttr, Mgll, Dll1, Slc2a4, Ptprd, Mief2, Haus4, Sdhb, Akr1c20, Zfand6, Dlec1, Nhsl3, Agxt, Bri3bp, Galk1, L2hgdh,
Gas2, Hlf, Grb14, Gcat, Hsd17b2, Gm8941, Pecr, Hsd3b2, Aadac, Adh4, Spon2, Slc17a4, Klf13, Cyp2c54, Wee1, Etfa, Prodh2, Hmgn5, Apoa2, Wwox, B4galt5, Aldh3a2, Pllp, Hes6, Hdac11,
Sult2a8, Zfp36l2, Dlat, Tcea3, Ghr, Ppp1r3b, Acot1, Galt, Cyp2c50, Mup3, Usf3, Atp5mc3, Afm, Sftpa1, Amdhd1, Rbbp4, Igfbp2, Ces1c, Clybl, Ppat, Stbd1, Macrod1, Hsd17b11, Atp5me, Aldh7a1,
Slc25a10, Coa5, Chn2, Cyp4v3, N4bp2l1, Tnfrsf19, Thrsp, Papss2, Slc22a7, Acsl1, Ndufa12, Slc6a13, Lipc, Mapk15, Mug1, Herpud1, Srd5a1, Cyp4f14, Pcca, Ca14, Ca3, Mpc2, Coq5, Cfap20dc, Ptms,
Gulo, Uqcr11, Notum, Nfix, Rnf145, 2310061I04Rik, Acaa1b, Keg1, Slco1a1, Timm9, Hexim1, Phb1, Mettl26, Klk1b4, Rdh16, Osbpl8, Rnf128, Cyp3a16, Acbd5, Ndufb5, Foxo3, Ugt1a1, Serpinf1, Cyp4a14, Arl6ip1,
Sdhd, Hagh, Atp5po, Cmbl, Chpt1, Gck, Tsc22d3, Acaa2, Cyp4a10, Atp5f1a, Gm9797, Chrna4, Pon1, Tcim, Pde3b, Slc10a5, Cyp2e1, Emc9, Hoga1, Stradb, Gamt, Cyp2j9, Glud1, Mrpl12, Tesk2
